LJP006 A549 24H-QL-XII-47-0.37
Homo sapiens, Enrichr library LINCS L1000 Chem Pert

Set type: genes differentially expressed after treatment with a drug or compound
Resource: https://clue.io/

Up-regulated or higher (35):
- ABHD6 (abhydrolase domain containing 6, acylglycerol lipase)
- ACOT9 (acyl-CoA thioesterase 9)
- ALDH3A1 (aldehyde dehydrogenase 3 family member A1)
- CA12 (carbonic anhydrase 12)
- CCL2 (C-C motif chemokine ligand 2)
- CD44 (CD44 molecule (IN blood group))
- CD81 (CD81 molecule)
- CD99 (CD99 molecule (Xg blood group))
- COL1A1 (collagen type I alpha 1 chain)
- CTNNB1 (catenin beta 1)
- CXCL8 (C-X-C motif chemokine ligand 8)
- CYP1A1 (cytochrome P450 family 1 subfamily A member 1)
- EIF4A1 (eukaryotic translation initiation factor 4A1)
- GNG11 (G protein subunit gamma 11)
- HLA-DQA1 (major histocompatibility complex, class II, DQ alpha 1)
- IKBKE (inhibitor of nuclear factor kappa B kinase subunit epsilon)
- ITM2A (integral membrane protein 2A)
- MAGEA12 (MAGE family member A12)
- MAGEA3 (MAGE family member A3)
- MAGEA6 (MAGE family member A6)
- NETO2 (neuropilin and tolloid like 2)
- NRN1 (neuritin 1)
- PHLDA1 (pleckstrin homology like domain family A member 1)
- PODXL (podocalyxin like)
- RAP2B (RAP2B, member of RAS oncogene family)
- REG1A (regenerating family member 1 alpha)
- SFRP1 (secreted frizzled related protein 1)
- SLC7A11 (solute carrier family 7 member 11)
- SMS (spermine synthase)
- STC1 (stanniocalcin 1)
- TFPI2 (tissue factor pathway inhibitor 2)
- TIPARP (TCDD inducible poly(ADP-ribose) polymerase)
- TMEM158 (transmembrane protein 158)
- TNFAIP3 (TNF alpha induced protein 3)
- TSPO (translocator protein)

Down-regulated or lower (98):
ACSM3, AKR1C2, AKR1C3, APOD, AQP1, ATP11B, AZGP1, C1QTNF3, CADM1, CASP1, CCL18, CCL4, CCN3, CD164, CD24, CD46, CEACAM1, CEP15, COL11A1, COL4A5, COL8A2, COMP, CPA3, CRISPLD2, CSRP1,
CTSK, CYB5A, DACH1, DCN, DNAJA3, EFHD1, ENPP4, ETNPPL, F13A1, FBLN1, FGG, FZD5, GAB2, GPM6B, GZMB, HBB, HNMT, HSD17B11, HSPA2, IL13RA2, KRT17, KRT7, LGR5, LMO3, LTF,
MAP7, MFAP5, MMP13, MT1E, MT1M, MYLK, NDNF, NEAT1, NEBL, NEFH, PCK1, PF4, PLIN2, PON3, PPBP, PPP1R3C, PRKACB, PRUNE2, PTGIS, RANBP2, RBP4, RCAN2, RHOB, RNASE1, S100A8,
S100A9, S100B, S100P, SATB1, SCRG1, SCUBE2, SDC1, SELENOP, SERPINI1, SFN, SFTPA2, SFTPB, SFTPC, SH3BGRL, SLC5A3, SNAP25, SORBS1, SPON1, TGFBR3, TIMP3, TNFSF10, TPD52, TXNDC9
